Set: OPRL1
Species: Homo sapiens
Database: Harmonizome dataset LINCS L1000 CMAP CRISPR Knockout Consensus Signatures
Description: opiate receptor-like 1. The protein encoded by this gene is a G protein-coupled receptor whose expression can be induced by phytohemagglutinin. The encoded integral membrane protein is a receptor for the 17 aa neuropeptide nociceptin/orphanin FQ. This gene may be involved in the regulation of numerous brain activities, particularly instinctive and emotional behaviors. A promoter for this gene also functions as a promoter for another gene, regulator of G-protein signalling 19 (RGS19), located on the opposite strand. Three transcript variants encoding the same protein have been found for this gene. [provided by RefSeq, Jan 2011] (NCBI Entrez Gene Database, 4987)
Link: https://ncbi.nlm.nih.gov/gene/4987
Set type: gene perturbation
Association: gene-gene associations by differential expression of gene A following perturbation of gene B
Measurement: gene expression by L1000 assay

Increased expression (250):
FIS1, TFF1, GPRC5A, TPD52L1, TFPI2, CXCL5, S100P, CYBA, TCN1, HSPA1A, QPCT, CDKN1A, LCN2, MSMB, TSPAN8, CXCL2, CSGALNACT1, PHLDA1, ANXA3, HSPB1, DNAJC12, MT1G, RPS27L, CXCL1, TSPAN1,
MME, BIRC3, CAPNS1, CXCL8, POLDIP2, KRT7, GSTP1, ACP3, TM9SF3, OLFM4, SOCS2, S100A11, XPNPEP1, HBB, CXCL12, CYP1B1, TGFBI, SLC6A14, SPOCK1, HDDC2, ALCAM, MT1X, SERPINB6, MT1H, ZMAT3,
CA12, FXYD3, SCNN1A, SLC1A1, RXYLT1, PSMB8, SFRP1, TLE5, SPR, CRYBG1, PTGES, COBL, MMP7, AKAP12, ALOX5, CARMIL1, STK39, DHRS7, IGFBP6, TIMM17B, MSRB2, ARPP19, PPARG, CSTA, LTF,
ATP6V0B, LBH, SRPX, MBOAT7, POLR2I, ASNS, PSAP, GTF3A, TMEM243, SLC44A4, TGM2, BBLN, BASP1, EIF5A, SNHG32, ZBTB18, ELF3, MT1F, JCHAIN, SEMA3C, PSCA, PPP3CA, TSPO, GLOD4, PLBD1,
ATP5MC2, CXCL3, WFDC2, BUD31, ARPC1B, PRSS8, COCH, VAMP8, CHMP4A, TGFA, PDZK1IP1, CTSH, CD320, NR2F2, GNPTAB, MLF1, BLNK, MT2A, ADAMTS1, SH3YL1, ADGRE5, GALNT3, ADD3, CLTB, FHIT,
FAM171A1, TMPRSS2, MT1HL1, MX1, FUCA1, KLK11, TMX4, TNFSF13, H1-10, PAN2, PLIN3, NME4, TESC, GTF2H5, MZT2A, EPS8, ADIRF, PPP1R3C, PHLDA2, BIN1, ANO10, EDF1, PLEKHA5, AK1, ZNHIT1,
STEAP1, ANXA11, FBP1, CCL20, TNFSF10, KYNU, MMP1, CYP4B1, TPM2, CRYAB, FXR1, SMS, CST3, PPDPF, MET, CMPK1, CHPT1, REPS2, HOXC6, PYCARD, TP53I3, TMC5, GALNT7, HK1, LILRA2,
SNCA, ALDH3B1, RBM47, MYL6B, ZNF430, TP53TG1, ID1, SULT1C2, ARHGAP6, ALDH2, SH3TC1, CAPN1, POLR1D, ZNF652, PFKM, PPM1H, GMDS, RND3, CEACAM5, NBL1, DUOX2, GPX1, MGLL, KCNJ16, POMZP3,
EIF3I, MACROD1, ISG20, MRPL33, BID, NQO1, TXNIP, MTIF2, BAX, C2CD2, CYFIP2, SPINT1, SYT1, ARPC4, GREB1, MICAL1, HERC6, PCBP4, RPS26, AGR2, KLK2, TRIM16, SMARCD2, BCL2L1, TENT5A,
KCNQ1, FGF13, EPB41L4B, SORD, CEMIP, NANS, PMS2P5, ZNF185, UCP2, CFD, SERF2, PRKCA, SESN1, EPHA2, SORBS2, HEXB, TGFB1I1, ATP5MF, PTP4A2, IFI6, TIMM9, CAPG, BUD23, STON1, CLMN

Decreased expression (250):
CLEC2B, HS2ST1, PCK1, HMGCS1, AGT, SPINK2, A2M, RGCC, GBP1, HOPX, RGS5, PDGFD, FASN, CD36, CD69, TIMP3, CXCL14, CEBPA, ACKR3, SPARCL1, CX3CR1, SPON1, RAPSN, SPRY1, CADM1,
SELENOP, SLC1A3, SAMSN1, CHI3L1, PCDH17, SCD, CCT5, BEX1, AHCYL1, CA2, WT1, SCRG1, SLC16A1, LAPTM4B, AGAP1, CXCL9, SPIN1, TFDP1, SCGB2A1, MAN2A1, PAFAH1B1, MEN1, NCOA3, AQP1, RDX,
CXADR, S100A7, GPR37, MMP11, HSPA13, AHNAK2, COL5A1, LMAN1, COL4A5, TENT4A, PSMD10, CCL4, CBX1, CXCL10, FGF9, EXOC5, CASP1, POSTN, PLCXD1, GAS1, CNN3, PTPRC, RNASE1, C3, PSMA1,
CYP26B1, CHST1, RCAN2, WSB1, MKNK1, C3AR1, CCL8, CPA3, NXT2, TDO2, IMPA2, LRIG1, NR2F1, ST6GAL1, APOC3, PNMA2, DDR2, KRT1, DNMT3A, SCGB2A2, TGFB3, GLA, CLCA1, MAFB, HSD17B6,
CP, CALD1, GUCY1B1, FLT1, RGL1, CASP7, KHDRBS3, CD200, CILP, DOCK4, RGS16, ABLIM1, MTA1, MCTP1, DNAJA3, RESF1, TSPAN3, CDH11, SLC47A1, KRT23, KRT14, PDLIM3, HNMT, ANGPT1, CLU,
PTP4A3, ORM1, TMEM14A, CERK, COXFA4L2, SKP2, SYNM, VSNL1, OLFML2B, APOB, EFHD1, ITGB2, EIF4G1, KLK5, PPP2R2B, S100A2, CHN1, CCL14, BBOX1, NEAT1, PLVAP, TFAP2A, CBS, WASL, PTPN7,
GCG, KDR, RBMS1, ADCY2, EGLN3, BGN, COMP, AKR1B10, MRPS30, KCNK5, TRPS1, ABHD6, HIBCH, SUB1, FAM30A, ADGRF5, LY6H, SERPIND1, CTSZ, SLIT2, TMEM47, LOX, MPDZ, MEIS1, PTH2R,
MFAP2, F3, PRTN3, NDFIP1, KCNJ2, ASPN, DNAJB6, MAPRE2, PTN, UGT2A3, VPS72, ACADM, KIF1A, EDEM3, TARDBP, HMGB3, SIRT3, APOA1, FUT1, MYL1, NECTIN3, JUND, CLIC4, DAPK1, MSN,
PTGER4, TTYH1, S1PR1, ALDH3A2, MCM4, RECQL, USP32P2, RASL12, TANK, SNAI2, TMEM267, CPVL, AVIL, ENC1, ALG8, LGALS2, SRSF1, RAPGEF5, ADAM10, APOA2, KRT16, GASK1B, SIKE1, VASH1, UBR2,
XIC, EMC2, PLS3, MFNG, NUDT21, TP53BP2, NUP160, DHFR, EML4, ZG16, SERPINB8, SERPINA6, GIMAP4, KLF13, AQP8, RASGRP3, CYB561, TRIM36, LAMP5, KRT17, BCHE, PLAT, SS18L1, TSPAN7, SOS1
